# LJP007 A375 24H-NVP-TAE226-0.12

Organism: Homo sapiens
Source: Enrichr library LINCS L1000 Chem Pert
Set type: genes differentially expressed after treatment with a drug or compound
Resource: https://clue.io/

Up-regulated or higher (100):
TSPAN7 CRELD2 PRKCB FN1 HEPH GLIPR1 CLU DUSP6 APOBEC3G MVP PSMF1 ME2 MXRA7 GREM1 PLCB4 KCNMA1 IL7R THBS1 XIST CFD PPOX TRIOBP CHN1 GOLGA8A LXN
NIPSNAP1 PPIC NT5E CHI3L1 PGAP3 TIPARP TUBA1A AHNAK2 ANK3 DKK3 ADD3 TNC MICAL2 MOAP1 C1RL CXCL13 CDH11 VCAN BANK1 NPDC1 COL1A1 XAF1 SCCPDH KLF9 IFI16
CSRP1 H2BC12L SELENBP1 CP RBKS TCEAL4 PRAF2 TSPAN8 CXCL14 FBXL12 COL3A1 TSPO CD24 CD55 ERBB3 HSD17B6 SELENOP CYP4B1 C14orf132 NETO2 PNMA2 FBN1 CFI PSME1 PLCB1
SLC24A3 TNFAIP6 SULT1A1 SULF1 ATP9A MMP2 COL5A2 ALDOA ASS1 SLC75A1 TST NNMT RNASE1 GAGE3 OLFM1 GBP2 SOBP MAGED1 GPRC5A ALDH7A1 POSTN THBS2 TM4SF1 HNMT ETFB

Down-regulated or lower (25):
RPS6KA1 HELLS SLC7A5 SPTBN1 PSAT1 GATM DDX3Y MSH6 YWHAE NCAPD3 YES1 CXCL5 COL9A3 CLPX ZFP36L2 GRIA2 GDF15 VOPP1 GTPBP8 CHEK1 RFNG RGS2 EPHA3 BAG3 MBNL2
